# CPC009 HCC515 6H-BRD-K39829853-10.0

Organism: Homo sapiens
Source: Enrichr library LINCS L1000 Chem Pert
Set type: genes differentially expressed after treatment with a drug or compound
Resource: https://clue.io/

Up-regulated or higher (38):
GTF2H3, FGA, CLDN7, NTRK2, CDC5L, GRTP1, ADCY2, NKAPD1, AASS, CEP76, ACVR1, ASIC2, APC2, AHSA1, AP3S2, GRN, BLOC1S1, BCAT1, DENND3, ATXN7L1, AMACR, ATP5PO, NOP16, PRKAR1A, BIRC2,
CAMTA1, GRM1, FLJ42627, PTK2B, APBB2, KLHL21, DICER1, APOO, DCTN5, STX1A, AP3D1, DCUN1D4, BBS4

Down-regulated or lower (61):
ACSF2, ADARB1, AFF1, AKAP13, ALDOA, ANK1, ASAP2, ASF1B, ATXN1, BIN1, BMP3, BNIP3, CACNA1I, CDC14B, CLEC1B, CLIP1, COX7A2, COX7B, DBP, ENPP1, HLA-DRA, HMOX1, HNRNPH3, HUNK, HUS1,
IKBKB, IL12A, IL13RA1, IMPG1, IPO7, KCNN4, KDM6A, KLHL26, L1CAM, LMX1B, LOX, LPCAT4, LTBR, MARS1, MYO1F, NCAPD2, NENF, NFKBIE, NPAS2, NRCAM, NRF1, NTRK2, OR10J1, PKLR, PPIA,
PPP2R5D, PRAMEF11, PRDM16, PRR14, PTPN2, PTPRC, QKI, SULT1E1, TJAP1, TRPM3, YRDC
